Organism: Homo sapiens
Source: Enrichr library LINCS L1000 Chem Pert
Set type: genes differentially expressed after treatment with a drug or compound
Resource: https://clue.io/

Up-regulated or higher (148):
ATOSB, PPFIBP2, TNPO2, MPZL1, INO80B, MYCBP2, REEP4, ITPR1, CDH3, INTS9, LSM14A, ADAP1, HNRNPA3, HINT1, IBTK, SOS2, PGAM1, CEP76, TCF12, NCAM1, DDX4, TM4SF1, IGKC, RAMP2, IGHMBP2,
NR0B2, ZNF84, CLCNKB, PRNP, JUN, PREPL, MARS1, ITGA2B, LEPR, IFT81, NPRL3, MAP2K2, TANC2, UBR7, LOC100507619, NOX4, ATXN10, IGF1R, PRPSAP2, CEP104, PYGL, PPIA, DCAF11, BNIP3, KDM4A,
HMOX1, PTPN22, RAB11FIP2, F2RL1, OSBPL7, IQSEC3, L1CAM, ANKRD12, PCBD1, DBI, IL22RA1, HUNK, MIA2, PIP4K2A, TBX2, TOR1AIP1, HAVCR1, PDK3, CPD, GABPB1, IL16, JPT2, TAPBPL, ZNF10, B9D2,
ETS1, KNG1, TBC1D1, MEIS3P1, UBE3C, HUS1, MT1G, PKLR, P2RY2, DEFB1, IDUA, WNT7A, ATP2A3, CTSL, ACLY, DICER1, LPAR2, BRD3OS, TAB2, NR0B1, PHKA1, ADRA1A, ACD, NRXN2, GAPDH,
MLEC, SMC3, ITGB1BP1, JMJD7, SHTN1, FERMT2, IGHM, UTP14A, ITCH, ALOX5AP, ZNRF4, TALDO1, ADCY9, SERPINB13, PTMA, NPEPL1, KIF22, TMEM161A, PIGF, PCNA, CEND1, EAPP, NPHP4, POLR1HASP, IQCK,
KBTBD11, SYNRG, TCP11L1, RPA1, NBR1, CDC14A, DTNA, KDM5B, PLCE1, TNFRSF25, LMO4, TRAM2, USP15, NCR3, PRPF18, MTMR7, ZP2, ETF1, QKI, KIF17, WSB2, LPCAT4, RREB1

Down-regulated or lower (96):
- AAK1 (AP2 associated kinase 1)
- ABCC3 (ATP binding cassette subfamily C member 3)
- ABHD5 (abhydrolase domain containing 5, lysophosphatidic acid acyltransferase)
- ACO2 (aconitase 2)
- ADAMTS2 (ADAM metallopeptidase with thrombospondin type 1 motif 2)
- ADGRB3 (adhesion G protein-coupled receptor B3)
- AKR1C1 (aldo-keto reductase family 1 member C1)
- ALDH6A1 (aldehyde dehydrogenase 6 family member A1)
- AMT (aminomethyltransferase)
- AMZ2 (archaelysin family metallopeptidase 2)
- AP3S2 (adaptor related protein complex 3 subunit sigma 2)
- APOC4 (apolipoprotein C4)
- ARHGAP15 (Rho GTPase activating protein 15)
- ARHGAP25 (Rho GTPase activating protein 25)
- ASAP3 (ArfGAP with SH3 domain, ankyrin repeat and PH domain 3)
- ASGR2 (asialoglycoprotein receptor 2)
- ASMT (acetylserotonin O-methyltransferase)
- ATF4 (activating transcription factor 4)
- ATF7IP (activating transcription factor 7 interacting protein)
- ATP2A3 (ATPase sarcoplasmic/endoplasmic reticulum Ca2+ transporting 3)
- B3GALT1 (beta-1,3-galactosyltransferase 1)
- BABAM2 (BRISC and BRCA1 A complex member 2)
- BAD (BCL2 associated agonist of cell death)
- BAHD1 (bromo adjacent homology domain containing 1)
- BATF (basic leucine zipper ATF-like transcription factor)
- BCAT1 (branched chain amino acid transaminase 1)
- BCAT2 (branched chain amino acid transaminase 2)
- BIN1 (bridging integrator 1)
- BLK (BLK proto-oncogene, Src family tyrosine kinase)
- BLNK (B cell linker)
- BLOC1S1 (biogenesis of lysosomal organelles complex 1 subunit 1)
- BTC (betacellulin)
- CA12 (carbonic anhydrase 12)
- CACNB1 (calcium voltage-gated channel auxiliary subunit beta 1)
- CALM1 (calmodulin 1)
- CASP10 (caspase 10)
- CCDC33 (coiled-coil domain containing 33)
- CCDC81 (coiled-coil domain containing 81)
- CCNF (cyclin F)
- CHD3 (chromodomain helicase DNA binding protein 3)
- CHI3L1 (chitinase 3 like 1)
- CHKA (choline kinase alpha)
- CIB2 (calcium and integrin binding family member 2)
- CLDN7 (claudin 7)
- COL19A1 (collagen type XIX alpha 1 chain)
- COL8A1 (collagen type VIII alpha 1 chain)
- CPN1 (carboxypeptidase N subunit 1)
- CPS1-IT1 (CPS1 intronic transcript 1)
- CTNND1 (catenin delta 1)
- CYP1A1 (cytochrome P450 family 1 subfamily A member 1)
- CYTL1 (cytokine like 1)
- DCPS (decapping enzyme, scavenger)
- DDR1 (discoidin domain receptor tyrosine kinase 1)
- DENR (density regulated re-initiation and release factor)
- DEPDC5 (DEP domain containing 5, GATOR1 subcomplex subunit)
- DHRS2 (dehydrogenase/reductase 2)
- DLG3 (discs large MAGUK scaffold protein 3)
- DNAJC16 (DnaJ heat shock protein family (Hsp40) member C16)
- DNAJC4 (DnaJ heat shock protein family (Hsp40) member C4)
- DNTTIP2 (deoxynucleotidyltransferase terminal interacting protein 2)
- DOK2 (docking protein 2)
- DSG2 (desmoglein 2)
- DUSP1 (dual specificity phosphatase 1)
- EEF1G (eukaryotic translation elongation factor 1 gamma)
- EIF1AX (eukaryotic translation initiation factor 1A X-linked)
- EIF4B (eukaryotic translation initiation factor 4B)
- ERG (ETS transcription factor ERG)
- ESRP2 (epithelial splicing regulatory protein 2)
- ESRRA (estrogen related receptor alpha)
- EVA1B (eva-1 homolog B)
- FAM120A (family with sequence similarity 120 member A)
- FUBP1 (far upstream element binding protein 1)
- GDI2 (GDP dissociation inhibitor 2)
- GGA1 (golgi associated, gamma adaptin ear containing, ARF binding protein 1)
- GIPC1 (GIPC PDZ domain containing family member 1)
- GMNN (geminin DNA replication inhibitor)
- GOLGB1 (golgin B1)
- GOLPH3L (golgi phosphoprotein 3 like)
- GPATCH8 (G-patch domain containing 8)
- GULP1 (GULP PTB domain containing engulfment adaptor 1)
- H1-6 (H1.6 linker histone, cluster member)
- HADHB (hydroxyacyl-CoA dehydrogenase trifunctional multienzyme complex subunit beta)
- HHEX (hematopoietically expressed homeobox)
- HLA-DPA1 (major histocompatibility complex, class II, DP alpha 1)
- IKBKE (inhibitor of nuclear factor kappa B kinase subunit epsilon)
- PIN1 (peptidylprolyl cis/trans isomerase, NIMA-interacting 1)
- PRKAR1B (protein kinase cAMP-dependent type I regulatory subunit beta)
- PSMC6 (proteasome 26S subunit, ATPase 6)
- PUM2 (pumilio RNA binding family member 2)
- PVRIG (PVR related immunoglobulin domain containing)
- STX1A (syntaxin 1A)
- SZRD1 (SUZ RNA binding domain containing 1)
- TIPARP (TCDD inducible poly(ADP-ribose) polymerase)
- TNFRSF4 (TNF receptor superfamily member 4)
- USP22 (ubiquitin specific peptidase 22)
- WDR26 (WD repeat domain 26)

Gene list: CPC016 A549 6H-gr 46611-10.0
